Gene set: Docetaxel_NCI-H23
Species: Homo sapiens
Database: Harmonizome dataset Tahoe Therapeutics Tahoe 100M Perturbation Atlas
Description: Docetaxel perturbation in NCI-H23 cell line (Tahoe Therapeutics)
Set type: drug perturbation
Association: gene-drug perturbation associations by differential expression of gene following drug perturbation
Measurement: gene expression by RNA-seq

Increased expression (100):
- ITPR2 (inositol 1,4,5-trisphosphate receptor type 2)
- THSD4 (thrombospondin type 1 domain containing 4)
- MCL1 (MCL1 apoptosis regulator, BCL2 family member)
- OSMR (oncostatin M receptor)
- HNRNPA2B1 (heterogeneous nuclear ribonucleoprotein A2/B1)
- IFI6 (interferon alpha inducible protein 6)
- PDE10A (phosphodiesterase 10A)
- HMGA2 (high mobility group AT-hook 2)
- VCL (vinculin)
- FMNL2 (formin like 2)
- RNF213 (ring finger protein 213)
- ZSWIM6 (zinc finger SWIM-type containing 6)
- PARP14 (poly(ADP-ribose) polymerase family member 14)
- RIMS2 (regulating synaptic membrane exocytosis 2)
- RAB7A (RAB7A, member RAS oncogene family)
- WWOX (WW domain containing oxidoreductase)
- GRAMD1B (GRAM domain containing 1B)
- MTHFD1L (methylenetetrahydrofolate dehydrogenase (NADP+ dependent) 1 like)
- PITPNC1 (phosphatidylinositol transfer protein cytoplasmic 1)
- EEF2 (eukaryotic translation elongation factor 2)
- AFF3 (ALF transcription elongation factor 3)
- PDLIM5 (PDZ and LIM domain 5)
- HERC4 (HECT and RLD domain containing E3 ubiquitin protein ligase 4)
- ITGB1 (integrin subunit beta 1)
- EIF4G3 (eukaryotic translation initiation factor 4 gamma 3)
- PHLDB2 (pleckstrin homology like domain family B member 2)
- IGF1R (insulin like growth factor 1 receptor)
- HOMER1 (homer scaffold protein 1)
- ACTG1 (actin gamma 1)
- STC1 (stanniocalcin 1)
- TMSB10 (thymosin beta 10)
- PDE4D (phosphodiesterase 4D)
- HSP90AA1 (heat shock protein 90 alpha family class A member 1)
- CSGALNACT1 (chondroitin sulfate N-acetylgalactosaminyltransferase 1)
- DDX5 (DEAD-box helicase 5)
- HIVEP2 (HIVEP zinc finger 2)
- LDHA (lactate dehydrogenase A)
- DNAJA1 (DnaJ heat shock protein family (Hsp40) member A1)
- RACK1 (receptor for activated C kinase 1)
- NCOA7 (nuclear receptor coactivator 7)
- INTS6 (integrator complex subunit 6)
- RRM2 (ribonucleotide reductase regulatory subunit M2)
- CAP1 (cyclase associated actin cytoskeleton regulatory protein 1)
- EXOC4 (exocyst complex component 4)
- ELL2 (elongation factor for RNA polymerase II 2)
- EGR1 (early growth response 1)
- BIRC3 (baculoviral IAP repeat containing 3)
- TPI1 (triosephosphate isomerase 1)
- PMEPA1 (prostate transmembrane protein, androgen induced 1)
- GBE1 (1,4-alpha-glucan branching enzyme 1)
- FLNA (filamin A)
- PRH1 (proline rich protein HaeIII subfamily 1)
- TRIP12 (thyroid hormone receptor interactor 12)
- KLF6 (KLF transcription factor 6)
- NEK10 (NIMA related kinase 10)
- FNDC3B (fibronectin type III domain containing 3B)
- LOC102724023 (glutamine amidotransferase class 1 domain containing 3B)
- SFPQ (splicing factor proline and glutamine rich)
- RABGAP1L (RAB GTPase activating protein 1 like)
- PRKCE (protein kinase C epsilon)
- TFPI (tissue factor pathway inhibitor)
- EXT1 (exostosin glycosyltransferase 1)
- TPM4 (tropomyosin 4)
- THADA (THADA armadillo repeat containing)
- TM4SF1 (transmembrane 4 L six family member 1)
- BASP1 (brain abundant membrane attached signal protein 1)
- TUBB (tubulin beta class I)
- HNRNPH1 (heterogeneous nuclear ribonucleoprotein H1)
- TANC2 (tetratricopeptide repeat, ankyrin repeat and coiled-coil containing 2)
- AEBP2 (AE binding protein 2)
- SLC4A7 (solute carrier family 4 member 7)
- TRIM59 (tripartite motif containing 59)
- SEMA3C (semaphorin 3C)
- NR4A3 (nuclear receptor subfamily 4 group A member 3)
- LPP (LIM domain containing preferred translocation partner in lipoma)
- HELZ2 (helicase with zinc finger 2)
- DOCK1 (dedicator of cytokinesis 1)
- GNB1 (G protein subunit beta 1)
- PTPN12 (protein tyrosine phosphatase non-receptor type 12)
- DNAH14 (dynein axonemal heavy chain 14)
- AGO2 (argonaute RISC catalytic component 2)
- HLA-B (major histocompatibility complex, class I, B)
- BNC2 (basonuclin zinc finger protein 2)
- CDK17 (cyclin dependent kinase 17)
- ATG7 (autophagy related 7)
- RYR3 (ryanodine receptor 3)
- YWHAE (tyrosine 3-monooxygenase/tryptophan 5-monooxygenase activation protein epsilon)
- VCP (valosin containing protein)
- ATP1B3 (ATPase Na+/K+ transporting subunit beta 3)
- MT2A (metallothionein 2A)
- WNT2B (Wnt family member 2B)
- B2M (beta-2-microglobulin)
- TRMT11 (tRNA methyltransferase 11)
- WWTR1 (WW domain containing transcription regulator 1)
- SMAD3 (SMAD family member 3)
- ATXN1 (ataxin 1)
- TUBB4B (tubulin beta 4B class IVb)
- SHANK2 (SH3 and multiple ankyrin repeat domains 2)
- ACTN1 (actinin alpha 1)
- KCNMA1 (potassium calcium-activated channel subfamily M alpha 1)

Decreased expression (100):
- TFPI2 (tissue factor pathway inhibitor 2)
- HSP90B1 (heat shock protein 90 beta family member 1)
- SLC2A3 (solute carrier family 2 member 3)
- GAPDH (glyceraldehyde-3-phosphate dehydrogenase)
- TXNRD1 (thioredoxin reductase 1)
- NPM1 (nucleophosmin 1)
- KTN1 (kinectin 1)
- PTMA (prothymosin alpha)
- GOLGA4 (golgin A4)
- KDM2A (lysine demethylase 2A)
- OGA (O-GlcNAcase)
- XPO1 (exportin 1)
- AKAP12 (A-kinase anchoring protein 12)
- RTN4 (reticulon 4)
- EEF1A1 (eukaryotic translation elongation factor 1 alpha 1)
- ARID2 (AT-rich interaction domain 2)
- ACTR2 (actin related protein 2)
- PHIP (PHIP subunit of CUL4-Ring ligase complex)
- ERRFI1 (ERBB receptor feedback inhibitor 1)
- GOLGB1 (golgin B1)
- NIPBL (NIPBL cohesin loading factor)
- PABPC1 (poly(A) binding protein cytoplasmic 1)
- KDM3A (lysine demethylase 3A)
- PPP2R5E (protein phosphatase 2 regulatory subunit B'epsilon)
- ANKRD12 (ankyrin repeat domain 12)
- HSPA5 (heat shock protein family A (Hsp70) member 5)
- RB1CC1 (RB1 inducible coiled-coil 1)
- PRKRIP1 (PRKR interacting protein 1)
- ZFR (zinc finger RNA binding protein)
- CAMTA1 (calmodulin binding transcription activator 1)
- ZNF292 (zinc finger protein 292)
- RPS6 (ribosomal protein S6)
- CAPZA1 (capping actin protein of muscle Z-line subunit alpha 1)
- SCAF11 (SR-related CTD associated factor 11)
- RPS2 (ribosomal protein S2)
- PPFIA1 (PPFI scaffold protein A1)
- CTTNBP2NL (CTTNBP2 N-terminal like)
- ASH1L (ASH1 like histone lysine methyltransferase)
- GFPT1 (glutamine--fructose-6-phosphate transaminase 1)
- WSB1 (WD repeat and SOCS box containing 1)
- GPHN (gephyrin)
- COPA (coat protein complex I subunit alpha)
- ERO1A (endoplasmic reticulum oxidoreductase 1 alpha)
- WDR45B (WD repeat domain 45B)
- MON2 (MON2 regulator of endosome-to-Golgi trafficking)
- SINHCAF (SIN3-HDAC complex associated factor)
- PDIA6 (protein disulfide isomerase family A member 6)
- BBX (BBX high mobility group box domain containing)
- ZCCHC7 (zinc finger CCHC-type containing 7)
- TOP2A (DNA topoisomerase II alpha)
- RSF1 (remodeling and spacing factor 1)
- SENP6 (SUMO specific peptidase 6)
- MED13L (mediator complex subunit 13L)
- BRWD3 (bromodomain and WD repeat domain containing 3)
- RPS27 (ribosomal protein S27)
- P4HB (prolyl 4-hydroxylase subunit beta)
- RUSC2 (RUN and SH3 domain containing 2)
- AKAP9 (A-kinase anchoring protein 9)
- SEPTIN7 (septin 7)
- UBE2H (ubiquitin conjugating enzyme E2 H)
- COG5 (component of oligomeric golgi complex 5)
- SRSF11 (serine and arginine rich splicing factor 11)
- MATR3 (matrin 3)
- AP2B1 (adaptor related protein complex 2 subunit beta 1)
- LUC7L2 (LUC7 like 2, pre-mRNA splicing factor)
- BCAS3 (BCAS3 microtubule associated cell migration factor)
- GOLT1B (golgi transport 1B)
- TEAD1 (TEA domain transcription factor 1)
- MKI67 (marker of proliferation Ki-67)
- PDIA3 (protein disulfide isomerase family A member 3)
- RPS29 (ribosomal protein S29)
- PREPL (prolyl endopeptidase like)
- PNN (pinin, desmosome associated protein)
- ADAM17 (ADAM metallopeptidase domain 17)
- KMT2E (lysine methyltransferase 2E (inactive))
- TMEM165 (transmembrane protein 165)
- NCAPD2 (non-SMC condensin I complex subunit D2)
- TAB2 (TGF-beta activated kinase 1 (MAP3K7) binding protein 2)
- RPL38 (ribosomal protein L38)
- CRIM1 (cysteine rich transmembrane BMP regulator 1)
- RAB10 (RAB10, member RAS oncogene family)
- FXR1 (FMR1 autosomal homolog 1)
- TFDP2 (transcription factor Dp-2)
- MAPK1IP1L (mitogen-activated protein kinase 1 interacting protein 1 like)
- TFG (trafficking from ER to golgi regulator)
- HELZ (helicase with zinc finger)
- RAB6A (RAB6A, member RAS oncogene family)
- EIF4B (eukaryotic translation initiation factor 4B)
- GARS1 (glycyl-tRNA synthetase 1)
- TRPC4AP (transient receptor potential cation channel subfamily C member 4 associated protein)
- RECQL (RecQ like helicase)
- HSP90AB1 (heat shock protein 90 alpha family class B member 1)
- SBF2 (SET binding factor 2)
- WDPCP (WD repeat containing planar cell polarity effector)
- CCND2 (cyclin D2)
- TAOK1 (TAO kinase 1)
- MAP3K2 (mitogen-activated protein kinase kinase kinase 2)
- ACBD3 (acyl-CoA binding domain containing 3)
- SRPK1 (SRSF protein kinase 1)
- PCLO (piccolo presynaptic cytomatrix protein)
